Silenced gene: TMEM132B
Species: Homo sapiens
Database: CM4AI KOLF21J CRISPRi Gene Perturbation Atlas, Harmonizome

Up-regulated genes (232):
A1CF, ABCC9, ACTA2, ADAD2, ADRB3, AIFM2, ALG10B, ALX4, ANXA10, ARHGAP15, ARHGDIG, ARPC5L, ARPP21, ASAH1, ASB11, ATOSB, AVPR1A, BBS9, BHLHA15, BMP8A, C11orf91, C17orf107, C19orf12, C1orf146, C1QL3,
C22orf31, C7orf57, CAMLG, CBFA2T3, CBLN1, CBX7, CCDC90B, CCL17, CCNP, CD177, CD200R1, CD300LG, CFAP45, CFAP97D2, CHRNA6, CIROZ, CLEC20A, CLEC4D, CNTNAP4, CRB1, CRH, CRISP2, CSPG4, CXCL14, CXorf58,
DCDC2B, DDX43, DNAH12, DNAH2, DNAI7, DPPA3, DYDC1, EBF3, EFCAB3, ELMOD1, EME1, ERICH6, ERVV-1, EVI5, EVL, FAM131C, FARSA, FBLN5, FER1L6, FGF7, FNDC3A, FOXJ1, FRZB, GABRG1, GAD2,
GDF6, GFAP, GFUS, GGA2, GJA4, GLOD5, GMFG, GPR149, GPR4, GRAP2, GSTO2, H2BC1, H2BC4, HAO2, HCN2, HCRTR1, HDAC2, HKDC1, HLA-DOB, HLX, HRH4, HSD11B1, HSD3B7, IFI6, IFIT1B,
INSM1, IRF2BPL, ITGA10, IZUMO4, JDP2, KCNA2, KCNH4, KCNK15, KCNK4, KLHL30, KLHL33, KLHL6, KLLN, KRR1, LEP, LIME1, LMOD2, LYLDT1, MAEL, MAGEC3, MGP, MIOX, MOV10L1, MRPL10, MSN,
N4BP2L2, NELL1, NGEF, NINJ1, NLRP9, NME2, NMT1, NPIPA3, NR1I3, NUDT18, OOSP1, OR51M1, OR56A4, OXT, P2RY8, PABPC3, PABPN1L, PADI6, PAX8, PCDHGA3, PDE6A, PDZRN4, PGAP6, PHACTR2, PI4K2B,
PNMA5, POLR2H, PPP1R16B, PPP1R2B, PRDM13, PRDX1, PROC, PRPH, PRR22, PRSS54, PTPRH, PWWP3B, RAB30, RBM28, RBM6, RGS4, RHBDD1, RHCE, RNF113B, ROPN1B, RPL35, RRN3, SAMHD1, SATB2, SDR9C7,
SEL1L2, SHISAL2A, SIGLEC9, SKOR1, SLC15A5, SLC22A15, SLC22A5, SLC25A41, SLC25A45, SLC47A2, SLC5A7, SLC6A1, SLC7A4, SMIM31, SMIM36, SMN2, SNX6, SOSTDC1, SOWAHD, SPAG4, SPATA32, SPINK13, SPNS3, SULT1A3, TACSTD2,
TAS2R19, TAS2R42, TAS2R5, TBXT, TCF21, TDRD9, TMEM161A, TMEM168, TMEM176A, TMEM176B, TMEM229A, TMEM275, TMEM86A, TMPPE, TMPRSS5, TRAPPC5, TRIM77, TRIM9, TSKS, TXNDC8, UCN, USP17L7, UST, VAPB, VAV1,
VIM, VN1R1, WFDC10A, WFDC9, WNT16, ZFP3, ZNF396
